# Finasteride-25 mg/kg in Corn Oil-Rat-Liver-1d

Organism: Rattus norvegicus
Source: Enrichr library DrugMatrix
Set type: genes differentially expressed in rat or human cells and tissues after a compound
Resource: https://ntp.niehs.nih.gov/drugmatrix/

Up-regulated or higher (299):
A2m, Aadac, Abcb11, Acadl, Acadm, Acads, Acadvl, Acsl4, Adh1c, Adhfe1, Adi1, Adtrp, Auh, Akr1c14, Alad, Aldh6a1, Amacr, Anp32a, Ap2m1, Apcs, Apoa1, Apoa2, Apoa5, Apoc1, Apoe,
As3mt, Asgr1, Atf3, Atp5mf, Atp5pb, Atp5po, Atp6ap2, Avpr1a, B3GNT1, Bcap31, Bckdhb, Bex3, Bri3, Btbd1, Btg2, C13h1orf115, C5h1orf210, C5h1orf50, Ca5a, Calm2, Cars1, Ccdc126, Ccnl1, Cd302, Cdh1,
Cdo1, Cdv3l1, Cela1, Cept1, Ces1c, CES5, Churc1, Cib1, Clk3, Cnn3, Copb2, Cope, Cops4, Cops6, Cpq, Cpt1a, Creg1, Creld2, Crym, Cstb, Cul3, Cyb5a, Cyp1a2, Cyp2a2, Cyp2c6,
Cyp2e1, Cyp3a23-3a1, Decr1, Derl1, Dnajc15, Uox, Dnmt1, Dpp4, Dpyd, Dram2, Dsp, Dusp11, Dusp5, Dynll1, Dynll2, Ece1, Ei24, Eif2s1, Emc3, Erlin1, F10, Fabp7, Fads1, Fads2, Fahd2a,
Fam98a, Fasn, Fbp1, Fbxw5, Fcgrt, Fem1b, Fmo1, Fmo5, Fndc3a, Fos, Foxa2, Furin, Gadd45a, Gars1, Gbe1, Gc, Gclm, Gk, Glul, Glyatl2, Gne, Gpat4, Grpel1, Gspt1, Gsta3,
Gstp1, Hadh, Havcr1, Hdip1, Herpud1, Hmgn1, Hnrnpk, Hprt1, Hsd17b2, HSD3B, Hsd3b7, Hspa8, Iars1, Id3, Ier2, Ifngr1, Itih3, Itih4, Itpa, Jade1, Jtb, Kctd6, Klf6, Pnp, Klkb1,
Lamtor2, LOC685548, Lrpprc, Lsr, Lypla2, Maob, Marchf6, Mbl1, Mfn2, Mgmt, Minpp1, Mpnd, Mrpl41, Mrps35, Msmo1, Mtarc2, Mtss1, Myadm, Myd88, Ndufa3, Ndufa5, Ndufb11, Ndufb5, Ndufb7, Nedd4,
Nedd8, Net1, Nfe2l2, Nfib, Ninj1, Nipsnap3a, Nit2, Nlrp6, Nme3, Nr1d2, Nsa2, Nupr1, Orc4, Osbpl9, Osgin1, Otc, Pacc1, Pah, Pck1, Pdia3, Pemt, Pgam1, Pgap6, Pgcka1, Plbd2,
Pmpca, Polr2g, Pon1, Ppp3cb, Prdx4, Prkd3, Psma4, Psmb3, Pyroxd2, Rab29, Rab6a, Rbbp7, Rbm10, Rbm25l1, Rbm8a, Rdh11, Reln, Retsat, RGD1564906, RGD1565157, RGD1565889, Rnase4, Rnf128, Rnf130, Rnls,
Rpl18, Rpl23, Rps11, Rps19, Rps8, Sc5d, Sdc2, Sdcbp, Sec11a, Sec11c, Sec23b, Sec31a, Serpina10, Serpina3c, Sft2d2, Shfl, Shmt2, Slc22a1, Slc25a25, Slc25a33, Slc2a2, Slc37a4, Snrnp25, Snrpel1, Sod1,
Sparc, Spp2, Srek1ip1, Srsf11, St3gal6, Stt3b, Sub1, Sult1a1, Sult1b1, SULT1C1, Sult1e1, Swi5, Tarbp2, Tcp1, Timm13, Timm8a1, Tln2, Tmed9, Tmub1, Tram1, Trappc13, Tsc22d1, Tsen34, Tspan12, Tuba1b,
Tube1, Txnip, Uba2, Ube2b, Ugdh, Ugp2, Ugt2b15, Unc50, Upb1, Urah, Urod, Use1, Vegfa, Vmp1, Vtn, Washc3, Wbp2, Wdr11, Xirp1, Ywhah, Zfand6, Zfp36, Zfp36l1, Zfp36l2

Down-regulated or lower (301):
Abcc6, Abhd14b, Abi1, Abtb2, Acox1, Acsl1, Acta2, Adipor2, Adora3, Agpat2, Agt, Ahcy, Akap4, Akr1a1, Akr1d1, Akr7a3, Alb, Aldh3a2, Amfr, Aox1, Araf, Arap1, Tat, Atp5f1d, Atp5mc1,
Atp5mc2, Atp5mc3, Atp6v0b, Azgp1, Baat, Bach1, Banf1, Bmal1, Bsg, Btf3, C17h6orf62-ps1, C18h18orf32, C1qb, C1qc, C4bpa, C4bpb, C5l1, C9, Ca3, Capn15, Carhsp1, Cavin3, Cbs, Cd36, Cd74,
Cdc50a, Cdh17, Cfi, Chst10, Cideb, Cisd1, Clcn1, Clpx, Clu, Cmbl, Comt, Cops9, Cp, Crem, Crot, Csad, Csrp1, Ctdsp1, Cth, Ctsc, Ctsh, Ctss, Cxcl12, Cxxc5, Cycs,
Cyp2c11, Cyp2c22, Cyp3a18, Cyp51, Dab2ip, Dapk1, Ddc, Ddx6, Depp1, Dhrs1, Dio1, Dnajc3, Dnase1l3, Dnpep, Dstn, Dus1l, Dusp2, Dynlt3, Ebp, Echdc2, Echs1, Eci3, Eef1b2, Eef2, Egfr,
Eif5, Ephx1, Ephx2, Erp29, Esd, Etfb, Faap24, Fabp1, Fah, Fbxo9, Fcna, Fetub, Fgb, Fmo3, G0s2, Gabarap, Gclc, Ghdc, Gjb1, Gldc, Glod5, Gnmt, Grhpr, Gsta2, Gstm1,
Gstt3, Hacl1, Hadhb, Hal, Hao2, Hmga2, Hmgcs1, Hrg, Hsd17b6, Hspa5, Hspe1, Iah1, Ibsp, Idi1, Inhbe, Insig2, Isca2, Katnbl1, Kcna2, Kdelr1, Kmt2b, Lage3, Lamp1, Lamtor1, Lcat,
Ldha, Lman1, LOC120101643, LOC302085, Mag, Map2k5, Mat2b, Mdh2, Med1, Mfsd2a, Mgat3, Mmp2, Mpc1, Mrps5, Msrb1, Mst1, Mtarc1, Napa, Ndufb8, Nit1, Nlgn2, Nptxr, Nr1h3, Nr1h4, Nubp1,
P4hb, Pabir1, Papolb, Papss1, Parp16, Pdia4, Pecr, Pfdn5, Pgk1, Pgrmc1, Phb2, Pigr, Pklr, Plaat3, Plac8, Plg, Plpp3, Popdc2, Ppa1, Ppie, Ppp1r3c, Ppp4r3a, Prdx1, Prelid1, Prodh2,
Prph, Psma1, Psma5, Psmb10, Psmb4, Psmb9, Psmc4, Psmd2, Psme2, Pts, Pttg1ip, Pxmp4, Raly, Ran, Rarres2, Rbp1, RGD1561181, Rida, Rnf181, Rpl10, Rpl10a, Rpl12, Rpl29, Rpl32, Rpl35a,
Rpl39, Rpl6, Rps15, Rps17, Rps3a, Rps6, Rpsa, Rrp7a, Rsl1d1, RT1-Da, Samm50, Sar1b, Sars1, Scn4a, Sdhb, Sdhd, Sec22b, Selenof, Selenop, Sephs2, Serp1, Serpina11, Serpina3m, Serpina3n, Serping1,
Serpini2, Sert1, Sigmar1, Slc22a18, Slc25a10, Slc25a20, Slc25a3, Slc27a2, Slc38a3, Slco1a1, Slco2b1, Slpi, Smad5, Snw1, Spcs3, Sqor, Srd5a1, Srsf5, Stac3, Stmp1, Suclg1, Sumo3, Tacr1, Taldo1, Tars1,
Tgm2, Timm10, Tm4sf4, Tmbim6, Tmed2, Tmed7, Tmem14c, Tmem150a, Tmem176a, Tmem205, Tmem256, Tpt1, Tsku, Tst, Tubb4b, Txn1, Ube2l6, UGT1A6, Uqcrc2, Usp47, Vkorc1, Vps51, Wdr83os, Zfhx4, Zfp354a,
Znrf1
